Organism: Homo sapiens
Source: Enrichr library LINCS L1000 Chem Pert
Set type: genes differentially expressed after treatment with a drug or compound
Resource: https://clue.io/

Up-regulated or higher (142):
- PLP1 (proteolipid protein 1)
- ADIRF (adipogenesis regulatory factor)
- H2BC5 (H2B clustered histone 5)
- TP53I3 (tumor protein p53 inducible protein 3)
- CD163 (CD163 molecule)
- PLAAT4 (phospholipase A and acyltransferase 4)
- H2AC6 (H2A clustered histone 6)
- IFI6 (interferon alpha inducible protein 6)
- PGAP3 (post-GPI attachment to proteins phospholipase 3)
- MAGED2 (MAGE family member D2)
- SERPINF1 (serpin family F member 1)
- TRIM22 (tripartite motif containing 22)
- FTH1 (ferritin heavy chain 1)
- BTG2 (BTG anti-proliferation factor 2)
- GLUL (glutamate-ammonia ligase)
- TF (transferrin)
- LPAR6 (lysophosphatidic acid receptor 6)
- SCGB1D2 (secretoglobin family 1D member 2)
- MYLK (myosin light chain kinase)
- ST6GALNAC2 (ST6 N-acetylgalactosaminide alpha-2,6-sialyltransferase 2)
- AGR2 (anterior gradient 2, protein disulphide isomerase family member)
- GPM6B (glycoprotein M6B)
- ECM2 (extracellular matrix protein 2)
- CEBPD (CCAAT enhancer binding protein delta)
- CA12 (carbonic anhydrase 12)
- SYNE2 (spectrin repeat containing nuclear envelope protein 2)
- ATP1A2 (ATPase Na+/K+ transporting subunit alpha 2)
- NRCAM (neuronal cell adhesion molecule)
- HLA-DMA (major histocompatibility complex, class II, DM alpha)
- FILIP1L (filamin A interacting protein 1 like)
- SCNN1A (sodium channel epithelial 1 subunit alpha)
- TFF3 (trefoil factor 3)
- METRN (meteorin, glial cell differentiation regulator)
- ALDH1A1 (aldehyde dehydrogenase 1 family member A1)
- SLC35E2B (solute carrier family 35 member E2B)
- GPRC5B (G protein-coupled receptor class C group 5 member B)
- EFNA1 (ephrin A1)
- YPEL5 (yippee like 5)
- SFRP4 (secreted frizzled related protein 4)
- SESN1 (sestrin 1)
- PTP4A3 (protein tyrosine phosphatase 4A3)
- PDCD4 (programmed cell death 4)
- DBI (diazepam binding inhibitor, acyl-CoA binding protein)
- ABLIM1 (actin binding LIM protein 1)
- CAPN1 (calpain 1)
- NEAT1 (nuclear paraspeckle assembly transcript 1)
- BST2 (bone marrow stromal cell antigen 2)
- HILPDA (hypoxia inducible lipid droplet associated)
- MEF2C (myocyte enhancer factor 2C)
- TRA2A (transformer 2 alpha homolog)
- PRSS23 (serine protease 23)
- TPP1 (tripeptidyl peptidase 1)
- PDGFD (platelet derived growth factor D)
- DCN (decorin)
- JUN (Jun proto-oncogene, AP-1 transcription factor subunit)
- TM7SF2 (transmembrane 7 superfamily member 2)
- TST (thiosulfate sulfurtransferase)
- SCGB2A1 (secretoglobin family 2A member 1)
- PIK3IP1 (phosphoinositide-3-kinase interacting protein 1)
- H1-2 (H1.2 linker histone, cluster member)
- PDGFC (platelet derived growth factor C)
- PIR (pirin)
- HPGD (15-hydroxyprostaglandin dehydrogenase)
- NUPR1 (nuclear protein 1, transcriptional regulator)
- BEX1 (brain expressed X-linked 1)
- PSAP (prosaposin)
- MAF (MAF bZIP transcription factor)
- TMEM135 (transmembrane protein 135)
- CFD (complement factor D)
- TRIM2 (tripartite motif containing 2)
- AQP1 (aquaporin 1 (Colton blood group))
- AHNAK (AHNAK nucleoprotein)
- TXNIP (thioredoxin interacting protein)
- FXYD3 (FXYD domain containing ion transport regulator 3)
- PIK3R1 (phosphoinositide-3-kinase regulatory subunit 1)
- JUP (junction plakoglobin)
- MINDY1 (MINDY lysine 48 deubiquitinase 1)
- DKK3 (dickkopf Wnt signaling pathway inhibitor 3)
- AKR1C3 (aldo-keto reductase family 1 member C3)
- FEZ1 (fasciculation and elongation protein zeta 1)
- CRYAB (crystallin alpha B)
- TP63 (tumor protein p63)
- SULT1A1 (sulfotransferase family 1A member 1)
- ORAI3 (ORAI calcium release-activated calcium modulator 3)
- TPD52L1 (TPD52 like 1)
- GSDMB (gasdermin B)
- ZNF91 (zinc finger protein 91)
- FLRT2 (fibronectin leucine rich transmembrane protein 2)
- SLC6A8 (solute carrier family 6 member 8)
- RNASE1 (ribonuclease A family member 1, pancreatic)
- PTPRZ1 (protein tyrosine phosphatase receptor type Z1)
- DDX17 (DEAD-box helicase 17)
- CD200 (CD200 molecule)
- NPIPB3 (nuclear pore complex interacting protein family member B3)
- ATF3 (activating transcription factor 3)
- LTBP1 (latent transforming growth factor beta binding protein 1)
- ACTG2 (actin gamma 2, smooth muscle)
- EPHX1 (epoxide hydrolase 1)
- FOLR1 (folate receptor alpha)
- F11R (F11 receptor)
- RARRES2 (retinoic acid receptor responder 2)
- CFI (complement factor I)
- PYCARD (PYD and CARD domain containing)
- CCN3 (cellular communication network factor 3)
- ABCA8 (ATP binding cassette subfamily A member 8)
- ABHD4 (abhydrolase domain containing 4, N-acyl phospholipase B)
- ERBB2 (erb-b2 receptor tyrosine kinase 2)
- CFB (complement factor B)
- FABP4 (fatty acid binding protein 4)
- CDH1 (cadherin 1)
- CELF2 (CUGBP Elav-like family member 2)
- DECR1 (2,4-dienoyl-CoA reductase 1)
- MUC1 (mucin 1, cell surface associated)
- NCAM1 (neural cell adhesion molecule 1)
- LXN (latexin)
- GOLGA8A (golgin A8 family member A)
- BTG1 (BTG anti-proliferation factor 1)
- IGF1 (insulin like growth factor 1)
- MXRA5 (matrix remodeling associated 5)
- MVP (major vault protein)
- GOLGA8B (golgin A8 family member B)
- SOX2 (SRY-box transcription factor 2)
- RBP1 (retinol binding protein 1)
- MTSS1 (MTSS I-BAR domain containing 1)
- POLD4 (DNA polymerase delta 4, accessory subunit)
- MDK (midkine)
- TMT1A (thiol methyltransferase 1A)
- SULF1 (sulfatase 1)
- FBN1 (fibrillin 1)
- RSRP1 (arginine and serine rich protein 1)
- ZNF264 (zinc finger protein 264)
- RHOBTB1 (Rho related BTB domain containing 1)
- ACKR3 (atypical chemokine receptor 3)
- ZSCAN18 (zinc finger and SCAN domain containing 18)
- RARRES1 (retinoic acid receptor responder 1)
- TFPI (tissue factor pathway inhibitor)
- HMGN3 (high mobility group nucleosomal binding domain 3)
- VPS13C (vacuolar protein sorting 13 homolog C)
- THBS2 (thrombospondin 2)
- FCGBP (Fc gamma binding protein)
- ANXA4 (annexin A4)
- F13A1 (coagulation factor XIII A chain)

Down-regulated or lower (84):
- PPAT (phosphoribosyl pyrophosphate amidotransferase)
- CST1 (cystatin SN)
- CCNB1 (cyclin B1)
- IGHM (immunoglobulin heavy constant mu)
- IGKC (immunoglobulin kappa constant)
- MCM4 (minichromosome maintenance complex component 4)
- GAL (galanin and GMAP prepropeptide)
- ODC1 (ornithine decarboxylase 1)
- NOP56 (NOP56 ribonucleoprotein)
- MCM5 (minichromosome maintenance complex component 5)
- CCND1 (cyclin D1)
- DTL (denticleless E3 ubiquitin protein ligase adapter)
- PLAUR (plasminogen activator, urokinase receptor)
- PAICS (phosphoribosylaminoimidazole carboxylase and phosphoribosylaminoimidazolesuccinocarboxamide synthase)
- PDLIM5 (PDZ and LIM domain 5)
- MCM7 (minichromosome maintenance complex component 7)
- PFKP (phosphofructokinase, platelet)
- SERPINB2 (serpin family B member 2)
- COL6A2 (collagen type VI alpha 2 chain)
- TGM2 (transglutaminase 2)
- PCNA (proliferating cell nuclear antigen)
- ACTN1 (actinin alpha 1)
- CSGALNACT1 (chondroitin sulfate N-acetylgalactosaminyltransferase 1)
- EIF4EBP1 (eukaryotic translation initiation factor 4E binding protein 1)
- INHBA (inhibin subunit beta A)
- YRDC (yrdC N6-threonylcarbamoyltransferase domain containing)
- GTPBP4 (GTP binding protein 4)
- H2AZ1 (H2A.Z variant histone 1)
- MCM3 (minichromosome maintenance complex component 3)
- SNRPB (small nuclear ribonucleoprotein polypeptides B and B1)
- IER3 (immediate early response 3)
- COL4A2 (collagen type IV alpha 2 chain)
- FOSL1 (FOS like 1, AP-1 transcription factor subunit)
- NOLC1 (nucleolar and coiled-body phosphoprotein 1)
- STX1A (syntaxin 1A)
- ANP32E (acidic nuclear phosphoprotein 32 family member E)
- MYBL2 (MYB proto-oncogene like 2)
- SLC20A1 (solute carrier family 20 member 1)
- PBK (PDZ binding kinase)
- DDX21 (DExD-box helicase 21)
- MCM10 (minichromosome maintenance 10 replication initiation factor)
- S100A2 (S100 calcium binding protein A2)
- CTPS1 (CTP synthase 1)
- CEMIP2 (cell migration inducing hyaluronidase 2)
- LIF (LIF interleukin 6 family cytokine)
- DUSP4 (dual specificity phosphatase 4)
- CDC6 (cell division cycle 6)
- ANXA3 (annexin A3)
- ACOT7 (acyl-CoA thioesterase 7)
- BAG3 (BAG cochaperone 3)
- FN1 (fibronectin 1)
- FABP5 (fatty acid binding protein 5)
- TFPI2 (tissue factor pathway inhibitor 2)
- ENO1 (enolase 1)
- LRRFIP1 (LRR binding FLII interacting protein 1)
- HES1 (hes family bHLH transcription factor 1)
- RRM2 (ribonucleotide reductase regulatory subunit M2)
- CXCL1 (C-X-C motif chemokine ligand 1)
- SRM (spermidine synthase)
- PHLDA2 (pleckstrin homology like domain family A member 2)
- DUSP6 (dual specificity phosphatase 6)
- LAMC2 (laminin subunit gamma 2)
- TRIP13 (thyroid hormone receptor interactor 13)
- PGAM1 (phosphoglycerate mutase 1)
- PPRC1 (PPARG related coactivator 1)
- SHCBP1 (SHC binding and spindle associated 1)
- TCL1A (TCL1 family AKT coactivator A)
- PHLDA1 (pleckstrin homology like domain family A member 1)
- TIPIN (TIMELESS interacting protein)
- ECT2 (epithelial cell transforming 2)
- CDC25A (cell division cycle 25A)
- CCL19 (C-C motif chemokine ligand 19)
- MMP9 (matrix metallopeptidase 9)
- GPRC5A (G protein-coupled receptor class C group 5 member A)
- MYBL1 (MYB proto-oncogene like 1)
- DKK1 (dickkopf Wnt signaling pathway inhibitor 1)
- BASP1 (brain abundant membrane attached signal protein 1)
- DSP (desmoplakin)
- CEP55 (centrosomal protein 55)
- EPHA2 (EPH receptor A2)
- ITGB5 (integrin subunit beta 5)
- TNC (tenascin C)
- GINS2 (GINS complex subunit 2)
- IGFBP3 (insulin like growth factor binding protein 3)

Gene set: LJP005 A375 24H-SB590885-0.12
